K562 AZ 960 1ΜM 24H
Homo sapiens, Enrichr library Sciplex Drug Perturbation Signatures 2025

Set type: genes differentially expressed after treatment with a drug or compound
Resource: https://jaspar.elixir.no/

Up-regulated or higher (500):
SLC25A15, SNX9, USP32, DYNC2I1, ANO10, ZCCHC7, MTFR1, POU2F1, ZNF81, SORCS1, SERINC1, UPF2, ELP4, ATAD2, RSRC1, MOSMO, LAMP2, MBD5, TCF7L2, MSH3, H2BC15, MED15, GNB1, GATAD2B, FOXN2,
COA1, WRN, MAPK1, KPNA6, CDC42BPA, RUNX1, VTI1A, ABCC5, ELF2, SAMD8, ITGB3BP, IGSF1, XPR1, ARID1A, ABL1, KDM2A, PUM1, CRK, METTL8, MGAT5, TFDP2, MAP3K20, ZBTB38, ANKRD11, REEP3,
NCALD, CTDSPL2, ZFAND3, AGFG1, MAP4K3, PKM, NEB, FYN, CCDC126, TANGO6, PRPSAP1, TRANK1, ERC2, ZFPM1, ASH1L, CMC4, BRD10, RAB11FIP3, FRYL, POLD1, DIAPH3, KCTD11, CEP350, ELOVL5, IL12RB2,
ARHGEF2, LRCH3, YLPM1, MED27, ANTXR2, KAT2B, DEPDC5, PRR14L, BAZ1B, NFAT5, DNAJC7, DYM, TNRC6A, WAC, LMNA, GRIPAP1, OGA, KLHL22, PTPN12, MCM10, RAI14, RAP1A, AGO3, AEBP2, VPS13C,
ROBO2, GMPS, UBE2H, ZNF789, RPS6, CCDC88A, PARN, LATS1, FAM13B, LRRC23, WNK1, FANCL, UBR1, DDB1, SMCHD1, MAP4, KDM4C, RBM33, RNGTT, RABGAP1L, LDAH, MKRN1, MORF4L1, RCOR1, ZFPM2,
SSBP2, IL1R1, PSMD8, DNAH8, GTF2H1, MIER1, KCNQ5, MFSD2B, SLCO2B1, KCNT2, ARHGAP35, KIF18B, HDAC4, PPP4R3B, DNAAF9, MMP12, MACROH2A1, PDE4D, PI4KA, UBR3, C2CD3, CREB3L1, CDK13, ZNF609, ECI2,
PRRC2B, ACER3, FNIP2, ATE1, XKR3, PHLPP1, UBXN7, USP47, ACVR1, WWC2, RABGAP1, HOOK2, OXCT1, PTBP2, ANKIB1, RPS6KC1, RIC8B, BCCIP, NPEPPS, DLG1, ATP11A, SFTPA2, ZMYM4, GALNT6, MSI2,
STIL, RELN, RCC1, UBR2, SCARB1, SERPINA2, PEAK1, SEC11A, ORC4, RABEP1, FGD6, TANGO2, RHOA, HERC2, OSBPL6, TRPS1, TSPAN5, MND1, BCR, RSF1, YME1L1, MCEE, ZRANB2, STAU2, USP48,
SPAG9, UBN2, TNRC6B, LRSAM1, PDE3B, STIM1, RAB10, WAPL, USP53, TRIM33, BCL2L11, PRIM2, NPL, MAN1A1, USP34, UTRN, SLC25A37, CFAP161, GAPVD1, FAM120A, NR6A1, CORO1C, IRF2BPL, NAP1L4, SEPTIN6,
XPO4, SIL1, PDLIM5, CHST11, R3HCC1L, ADAMTS6, MACF1, PUM2, PIGN, CSTPP1, SLC10A7, AFF1, ARID4B, MSL2, CRADD, CAB39, PPP2R2A, ANAPC7, NEK1, FTH1, PRAME, ACYP2, CDK17, DOCK2, CDC45,
PATL1, WIPF3, FBXL17, RAD51B, BAZ2A, POLK, ARHGAP12, PLEKHA5, SEPTIN7, FUS, KDM6A, MITF, DIS3, FOXP1, ZRANB3, BBX, CPEB3, TJP2, CSPP1, RAB31, CTTN, SCLT1, PJA2, NIPBL, XRN1,
WDR59, FGGY, TNFRSF1B, SIK2, SS18, DOCK11, FNBP1, MLLT10, RAB1A, WDFY2, CDK5RAP2, KANSL2, MYO18B, GTF3C1, SRSF4, SETD2, USP24, PRKN, MCM4, SCAP, RBL1, KEL, TMLHE, EHMT1, BMPR1A,
ASXL2, LGR4, SCN9A, TNFAIP8, KIAA1328, ATRX, SIK3, PALB2, LRRC61, RSU1, PIEZO1, UBE4B, GPBP1, RAPGEF1, SLC30A5, CREB3L2, SPATS2, MTA3, DENND5B, XPO6, KIF1B, BAZ1A, CFAP70, ATF7IP2, KIF18A,
RSRP1, SMURF1, SSH2, SDCCAG8, HYCC1, RNF19A, BABAM2, DIP2A, DNM2, HNRNPC, CLSPN, BLVRB, SPC25, METAP1, TMEM181, NECTIN2, ARHGAP5, ZNRF1, CENPK, CLTC, NDC80, TEC, GLMN, IVD, CNOT2,
TUSC3, ENOSF1, UBE2D2, ANK1, DDX6, LIN28B, DNAJB6, QPRT, MAP3K5, AP2B1, NNT, PPP1R12A, ATP1B3, ASH2L, ZNF846, FASTKD1, ZNF804B, ELAVL1, NDUFS1, MAN2A1, SOX6, TAF15, KIAA0232, CCDC134, CDK19,
DDX39B, CALN1, WSB1, RLIM, KIF13A, ARIH1, PIGL, RTN3, RHAG, ZNF3, TAFA2, THRB, UEVLD, SLC44A5, ADAMTS14, ADAM10, SAP130, VPS13A, ELAPOR2, TNIP1, PCBP2, PPCDC, IQGAP2, ITSN1, TNRC18,
SND1, SRP54, DCAF6, IL6ST, TTC28, FBL, USP15, FBXO11, QTMAN, CDKAL1, SPG7, EPB41, SNX29, SYNJ2, NCAPD3, IPPK, PMEPA1, MAGI3, AK1, RANBP10, SREBF2, POLA1, STRBP, ERBIN, USO1,
SLC43A3, CLTCL1, IGF2BP3, CDC42SE2, RNF24, HS2ST1, PITHD1, RNF4, XRRA1, SLTM, PTPRJ, ZBTB35, GRAMD1A, JAK1, NCOA1, TRIM66, MTF2, USP9X, ANXA11, TFPI, MAML2, ATP6V1H, MEF2A, ABRAXAS1, ZFAT,
ILKAP, SRPK2, MTUS1, GSE1, ARID1B, ATP11B, INTS6L, DOCK9, AOC1, NSF, CENPP, MICU1, ZNF782, STX3, VCP, STK4, ASXL1, FAM13A, ADPGK, PDCD6IP, NPRL3, PHIP, PDE7A, FYCO1, ATXN2,
CCAR1, CBFB, PARP4, TMEM135, IL16, BOD1L1, IPO9, PRKACB, TACC1, CLEC16A, SORBS1, WDR7, BIRC6, SMG5, PHTF1, MBNL1, GABRE, CAPZB, PALS1, SRGAP2, ARL15, GPATCH8, FAM117A, ZNF638, PTGES2

Down-regulated or lower (499):
AATF ABHD2 ABL2 ACO2 ACOD1 ACTG1 ADGRE5 ADGRV1 ADIPOR2 ADSS2 AGAP3 AGO1 AHI1 AK2 AKAP9 ALG8 ANAPC1 ANAPC16 ANK3 ANKFY1 ANKRD27 ANKRD28 ANLN APRT ARAP1
ARF1 ARFGEF1 ARHGAP11B ARHGAP18 ARHGAP21 ARHGAP24 ARHGAP6 ARIH2 ASPH ATAD2B ATF5 ATG13 ATP1A4 ATP2A3 ATP5F1B ATP8B2 BCAT1 BICD1 BLTP1 BRCA1 BRWD1 BZW2 C1GALT1 CALR CALU
CANX CAPNS1 CARD11 CARS1 CAVIN1 CCDC57 CCDC91 CCT4 CD2AP CDC42 CDC5L CDIN1 CDK6 CENPF CEP295 CEP85L CERS6 CFLAR CHD1L CHD4 CIZ1 CKAP5 CLIC1 CMIP CMSS1
COG5 COLGALT2 COPA COX8A CPEB1 CPED1 CRLF3 CSDE1 CSNK1G2 CTSC DAPK1 DBT DCAF10 DDX50 DEAF1 DFFA DGLUCY DHX9 DIAPH1 DNAJA3 DSG2 DYNC1H1 E2F3 ECPAS EEF2
EIF3I EIF4E EIF5B ELOC EMSY ENOX2 ENPP3 EPRS1 ERI1 ESYT1 ESYT2 ETNK1 EVL EXOC4 EXOC6 EXT1 EYA3 F2RL3 FAF2 FAM133B FAM178B FARS2 FBXL13 FDFT1 FLNA
FLNB FLNC FLT1 FOSL1 FTL FXR1 FXYD5 GALNT1 GAN GANAB GAPDH GATA1 GCLM GFM1 GFOD1 GFPT1 GMPR GNAQ GNAS GNL2 GNPTAB GOLGA2 GOLGA4 GOLIM4 GPC5
GPCPD1 GSK3B GSR GULP1 H3-3B HBG1 HCFC1 HDLBP HELZ HIBADH HMBOX1 HMGA1 HMGCS1 HNRNPA2B1 HNRNPU HPCAL1 HSP90AA1 HSP90AB1 HSP90B1 HSPA4L HSPA5 HSPA9 HSPB1 HSPG2 HYOU1
IARS2 ICE1 IGF1R IGF2BP2 ILRUN IMMP2L IMMT INSIG1 IPO7 JARID2 JMJD1C KANSL1 KATNA1 KDELR1 KDM4A KIF20B KIFC3 KLHDC10 KMT2C KNTC1 KRIT1 KRT18 KRT8 KTN1 KYAT1
LARP1B LARP4 LARS1 LBR LDLR LIMS1 LIN52 LPIN2 LRBA LRRC8B LUC7L MACC1 MAP1B MAP4K4 MARCHF6 MBTD1 MCFD2 MDM2 MECR MED12 MED13 METTL15 MIB1 MKI67 MKLN1
MPC1 MPHOSPH10 MRPL13 MRPL20 MRPS18B MRPS27 MRRF MRTO4 MTHFR MTIF2 MTPN MUSK MYADM MYO1D NAA11 NAA40 NBAS NCAPD2 NCBP1 NCOA2 NCOA3 NDC1 NFE2L2 NFIA NKTR
NLK NME7 NOC2L NOP58 NPM1 NR2F6 NRF1 NSMAF NUCB1 NUDC NUDT3 NUP107 NUP155 NUP160 NUP205 NUP210 NUP214 NUP98 OGDH OSBPL9 OXR1 P4HA1 P4HB PA2G4 PABPC1
PABPC4 PANK3 PARD6B PARK7 PAXBP1 PCDH9 PCM1 PCSK6 PDCD11 PDE4A PDIA4 PDZD8 PELP1 PEX14 PGPEP1 PHC3 PHKB PIGU PISD PKP4 POLH POLR3A POTEF PPA2 PPIB
PPM1E PPM1F PPME1 PPP1R9B PPP2R5C PPP2R5E PRKAR2B PRKCB PRKCSH PRKDC PRKRIP1 PROS1 PRPF40A PRPF40B PRRC2C PSMD2 PSME4 PTDSS2 PTK2B PTP4A2 PTPRA PUS7 QKI QPCTL QSER1
RAB7A RACK1 RB1CC1 RBM6 RBMX RC3H1 RDX REPS1 REV1 RNASE12 RNASEH1 RNF157 RNF169 RNMT RORA RPL13A RPL15 RPL27A RPL28 RPL30 RPL32 RPL37A RPL38 RPLP1 RPN1
RPS12 RPS16 RPS19 RPS2 RPS21 RPS27A RPS3 RPS5 RPS8 RREB1 RSBN1L RUFY2 RYBP SACK1A SAMD4A SAMSN1 SCAF8 SDHA SDHB SEC24D SEC63 SEH1L SEMA3C SEMA4B SEPTIN9
SERPINB9 SET SETD5 SETX SFMBT2 SGMS1 SLC16A1 SLC1A5 SLC25A17 SLC25A21 SLC25A3 SLC2A3 SLC38A1 SLC7A11 SLC7A5 SLMAP SMAD3 SMAD5 SMAP2 SMARCA4 SMC1A SMC5 SNTB2 SNX25 SOAT2
SOS1 SPAST SPIDR SQLE SRP72 SRRM1 SRRM2 SSR2 SSR3 ST6GAL1 ST8SIA6 STAG2 STAT5A STAT5B STK24 STT3B STXBP5 SUGP2 SUPT3H TADA3 TAF1 TAGLN2 TANC2 TAOK1 TAOK3
TBC1D14 TBC1D23 TBCD TCF12 TET3 TFRC TGFB1 TGOLN2 THOC2 TIAM2 TIMP1 TJP1 TM7SF3 TM9SF2 TMBIM6 TMEM120B TMEM168 TMEM209 TMEM41A TMEM87A TMOD3 TOMM20 TOP2A TOP3A TPM3
TPR TPST2 TRA2A TRAPPC11 TRIM44 TRIM56 TSEN2 TTC7B TTLL10 TUBB TUBGCP4 TUG1 UBA2 UBA6 UBAC1 UBAP2L UBE2D3 UBE2J2 UBE2L3 UBE3D UBN1 UBR5 USP6NL UTP14A VCL
VIRMA VKORC1L1 VMP1 VPS72 VWA8 WARS1 WDPCP WDR4 WDR62 WWOX XIAP XRCC4 XYLB YAF2 YEATS2 YIF1B ZC3H15 ZC3HAV1 ZDHHC14 ZMYND8 ZNF148 ZNF318 ZNF451 ZYG11A
